Organism: Homo sapiens
Source: Harmonizome dataset LINCS L1000 CMAP CRISPR Knockout Consensus Signatures
Set type: gene perturbation
Association: gene-gene associations by differential expression of gene A following perturbation of gene B
Measurement: gene expression by L1000 assay

Increased expression (249):
IKZF1, BASP1, MICAL2, AKR1C2, AKR1C1, SNAP25, AKR1C3, NID2, WT1, H1-2, UCHL1, LAPTM4B, ABCC4, SERPINE2, CD38, E2F2, CLGN, TFPI2, ITGAV, MT1M, PLAAT4, SMAD7, CD46, ASS1, FTH1,
S100A4, TXNDC9, TUBA4A, SYNE1, HSPA1A, CPM, TARP, SLC7A8, SST, GMPR, QPCT, IL7R, SERPINI1, SLC26A2, NT5E, EML3, SLC30A1, ACSM3, SLC4A4, HMGCS2, BSCL2, XYLT1, AKR1B1, TPSAB1, GREM1,
ADIRF, CFB, VCAM1, FKBP11, NR4A2, RGS1, ZBTB38, DEPTOR, FOLR1, STC1, NUPR1, CXCL9, COMT, SC5D, AMIGO2, GPX2, PDGFC, GNG11, STAT4, TMEM41B, TST, SCD, ELOB, BCAT2, HMGN3,
MLLT3, SEC62, S100P, RNF6, TOB1, CYFIP2, CCL19, XCL1, SIK1, UFD1, FIS1, VEGFC, MAGEA3, CXCL13, TCIM, CSGALNACT1, RUNX3, PPP3CA, IDO1, ZMYM2, CCND2, NBL1, STK26, PFDN4, DNAJC6,
VAV3, GZMK, IGHMBP2, RTN3, GGT1, SMC1A, SARAF, IARS2, PRDX2, EIF4G3, LGR5, CRISP3, LRP8, ST6GAL1, PPIE, MXI1, PDIA4, CSRP1, CNPY2, MDK, RBL2, BMP2, BAG2, TRIO, PARM1,
EMC7, PLXND1, CTSL, SLC38A1, MINK1, CHP1, PRKAR2B, CCL4, ERMP1, ABCB1, STX4, INPP4B, KCNJ16, PHF1, GLRX2, QPRT, CDKN2A, CCL5, PTER, TSPAN12, MAN2A2, CST7, FKBP9, TENT5A, CTBP2,
PCDH17, ACOT13, PIR, GAREM1, CLDN1, WNT5B, ZG16, ID1, TENT4A, PFKM, ARNT2, RAP1GAP, CDK8, H2BC12, ELMO1, GATA1, GGH, YPEL5, LEPROT, MT1F, COXFA4, CUL1, AUH, SPINT2, PAEP,
LDOC1, PDE8A, ITGA8, PDCD10, RNF19B, GPX3, LDB1, MOSPD1, SCG5, ZBED2, KCNK3, TPCN1, CXCL11, CRYM, PHACTR2, STAP2, NUDCD3, NEO1, CHGB, GAS6, TMEM106B, DCTN6, GNAL, RGS16, MAGED1,
CDK13, LRPAP1, SUV39H1, PHGDH, SUSD6, CRHBP, GNA11, APOC1, DPM3, PIGG, GRIA2, TGFBI, GFPT1, ING3, MMP1, GLS, KEAP1, CEACAM7, IFT25, ADCY9, GOLM1, PLPP1, COX17, CRTC3, ITPR3,
EPHB2, ROBO1, PSMD2, SPAG1, PLOD2, TVP23B, RETREG2, NUCB2, CKS2, CREB3L2, DOCK9, HBD, RALYL, ATP6V1G1, TGM2, DNAJB14, CYP2B6, DHRS2, MICALL2, INPP1, DEF8, CTSV, HTATIP2, CNTNAP2

Decreased expression (249):
TLR4, LYZ, EEF1A2, OXA1L, TUBB2A, MYBPC1, KCTD12, FABP7, NES, MARCKSL1, PLIN3, DKK1, VNN1, CPVL, TFF1, CCN2, IFI44, TUBA1A, CD99, MSX1, GLUL, RPS4Y1, PRR7, THBS2, HLA-DRA,
MX2, MX1, HEY1, SERPINF1, CD14, SELENOP, ADA, KLF6, PROM1, FRS2, FLNA, RNASET2, FCGBP, TCN1, IFI27, AK4, SEPTIN9, SRPX, IFITM3, MAFB, BCL2A1, PODXL, CD36, ZMAT3, SERPINB5,
TFAP2C, RNH1, CD1E, CXCL14, GJA1, MAP2K6, APEX1, TPM2, S100A8, IFI44L, LMNB1, GAS1, RGCC, CYP1A1, AQP9, ACOT9, CD93, TNNC1, CTSH, MEF2C, SDC2, CHRDL1, SMARCD2, AZIN1, GASK1B,
ABCA6, CYP26B1, ALDH5A1, F3, BAALC, LCP1, ANOS1, FGFR1, GABRP, TACC1, WLS, GALNT6, SLC5A6, ACTA1, TAGLN2, HNRNPA0, USP18, CRIP1, ADAT1, EGR2, YBX3, AKAP12, COL9A3, NCF2, GPM6A,
FAR2, CRK, TTN, S100A7, PHACTR4, U2AF1, KRT2, DLST, CHST15, SERPINA3, MYL1, KLF4, RAD23B, ACTG2, SET, EIF1AY, SOX9, SLC25A6, RNPS1, ACTA2, PLP1, RAB11FIP1, EMX2, HEATR1, DSG1,
ANO1, RCAN1, CCNB1IP1, C5AR1, ZNF106, FGR, PITX3, SRSF1, CX3CL1, LILRA4, BAX, SELL, CX3CR1, TNNC2, ANXA10, CFI, MREG, CALML5, CD83, TMED9, LAMA4, AMDHD2, FMO2, PDLIM2, CORO1C,
NIP7, SPARC, CRYAB, CNPY3, TRIM22, PALLD, HAUS4, MYO1C, NRN1, SLC25A3, HCK, IFI16, FHL1, H1-10, GDI2, SHCBP1, RBBP4, MYL9, PKIA, EYA4, IL10RB, DNTT, UQCRC2, DLD, TUBB2B,
OPHN1, SYNM, PIP5K1A, CD1B, PTPRZ1, FCN1, H3-3B, F12, SNCAIP, HERC5, TNC, SLN, CHPT1, WIF1, MUC5AC, GLTP, TAF15, NFATC3, ALOX5AP, SYK, DNAJC7, MYOZ2, TYRP1, KDM5D, ARHGAP32,
MGP, ANXA6, DPYSL3, ACP6, LY6D, GMDS, IMPDH2, JPT1, MYL2, PBX1, NPM1, UBXN7, TMEM45A, OAS2, MME, FCGRT, LAMP3, KRT1, GRB14, SLC1A1, IFIT1, PSMB8, RHOA, ARPC3, NUBPL,
PNMA2, IL13RA2, CARHSP1, NID1, TFF2, MYH2, CXCR4, ID3, UBE2G2, SAMHD1, CFD, PPP1R3C, IDH3A, NELL1, COPS7A, UBR5, PTGES3, EMP2, DCUN1D4, RPP14, ASH2L, ODAM, LPP, BCL6

Gene set: MMP14
matrix metallopeptidase 14 (membrane-inserted). Proteins of the matrix metalloproteinase (MMP) family are involved in the breakdown of extracellular matrix in normal physiological processes, such as embryonic development, reproduction, and tissue remodeling, as well as in disease processes, such as arthritis and metastasis. Most MMP's are secreted as inactive proproteins which are activated when cleaved by extracellular proteinases. However, the protein encoded by this gene is a member of the membrane-type MMP (MT-MMP) subfamily; each member of this subfamily contains a potential transmembrane domain suggesting that these proteins are expressed at the cell surface rather than secreted. This protein activates MMP2 protein, and this activity may be involved in tumor invasion. [provided by RefSeq, Jul 2008] (NCBI Entrez Gene Database, 4323)
Link: https://ncbi.nlm.nih.gov/gene/4323
